Organism: Homo sapiens
Source: Enrichr library Disease Perturbations from GEO
Set type: genes differentially expressed in disease samples or models against controls
Resource: http://www.ncbi.nlm.nih.gov/geo/

Up-regulated or higher (392):
ZNF257, DDHD1, SPON2, KLRF1, AHSP, KIR2DS5, GZMH, COLQ, TGFBR3, LDLR, F2R, C12orf75, SNORD116-6, KIR3DL1, IFI44, PDGFD, GZMM, SNORD116-9, TNFAIP6, SSTR5-AS1, OR52K2, UTRN, TRIM5, NPCDR1, PLAC8,
OR6N1, MPPED2, PARGP1, TCF19, FGFBP2, FAM133CP, EPSTI1, DGKK, ATG10, ARL4C, SYTL2, GNAL, PARP12, RNASE3, LPAL2, NPIPB3, RNF5P1, LINC00597, SLC15A2, IFI44L, RNASE2, OCLM, SNORD116-1, MIR142, NUDT5,
MATK, TAS2R19, TSEN54, SIK1, IL2RB, KIF21A, NINJ2, MYBL1, ERRFI1, FRRS1, ERAP2, SNORD8, CST7, NCALD, KLRC1, FCRL6, SAMD12, GAFA2, GLMN, IL5RA, AUTS2, PRF1, ADGRG1, SNORA16B, MLC1,
LILRA4, SLC60A2, LOC100133315, PRSS23, SLC24A3, SFMBT2, KLRB1, PARP15, GUSBP2, SLFN13, DHCR24, OCR1, ODF2L, LOC400590, ID2, LINGO2, ERBB2, PDE4D, TMEM181, CTSW, KLRG1, CYTOR, TNFRSF21, JAKMIP2, AQP10,
KRT73, PRR5L, IFIT3, SMPD3, SLC20A1, LINC00189, FMNL3, PAFAH2, TBC1D19, USP18, SLFN12L, GUSBP3, TAS2R4, ACADM, PLCB1, KRT5, CLC, FAT4, INTS7, ACTR3C, PLGLB1, CROT, IFIT1, GNLY, PHEX,
IGFBP7, ADRB2, KIR2DL2, GK5, PIK3R6, DUSP2, ELOVL6, SND1-IT1, CCL4, ZBTB20, PMS2P6, C4BPA, LILRA3, IFI35, RALGAPA1, MACF1, LOC100131796, KIR2DL5B, DDX60, ELAPOR1, H4C2, PZP, RORA, AKAP5, S1PR5,
H2AC7, ST8SIA6, NFATC2, HOPX, PPM1L, GNPTAB, ZAP70, UTS2, CUZD1, KIR2DS4, LOC100287934, PREP, LOC100132099, OASL, RSAD2, AREG, SCARNA12, NMUR1, FEZ1, ZBP1, SYNE2, PTGDS, OR1F2P, APOBEC3G, P2RY2,
ANKRD20A12P, GOLGA8O, TXK, FAH, TTC38, LOC100131541, ALOX15, BNIP1, POLR1HASP, RIGI, ZMAT4, CXCL10, ZNF876P, AKR1C3, TAS2R43, KCTD10, LOC389607, LGR6, RHEBL1, PTCH1, TAS2R13, OSBPL5, OTUD6B, MYOF, MGC24103,
PPIAL4C, SMA4, TAS2R10, IFI6, CREM, C4orf33, KLRC4-KLRK1, NKG7, SNORA64, PRR4, XCL1, IL12RB2, DTHD1, L3MBTL4, SNORD61, HCST, TTC39B, PVALB, TMEM50B, SYNE1, PPP2R2B, NPC1, MYL6, TAS2R20, SLC44A4,
THBS1, SAMD3, SUMO1P3, UGDH, FHIP1A, CFAP161, WDR70, GPR21, CD38, LAP3, AGPAT4-IT1, H1-4, CACNA2D2, FMNL2, NCR3, ALPP, CAPNS2, PHC1, PYHIN1, GSTT1, CELF2-AS1, CYSLTR2, CRIM1, PTGDR, CD160,
SNORD109A, GZMA, AVPI1, IFIT2, NOD2, MIR32, EFL1P1, LOC100131826, ELAPOR2, CBLB, IFIH1, KRT72, SLFN12, PDGFRB, SLC4A4, KIR3DL2, STAG3L3, SNAPC3, ZNF429, RNU4-2, BNC2, SNRPG, SLAMF7, FAM153CP, SLC29A1,
SPTLC3, LGALS12, ANKRD20A8P, KIR2DL3, IDO1, TEFM, TKTL1, TPTE2, YES1, OR52K1, PIGF, SH2D1B, SNORD50A, KIR2DL1, SNORA2A, SNX29P2, TLR3, CEP78, RNU4-1, TPTEP1, PARP14, PLAAT4, XAF1, AP1S3, ADGRE4P,
PTTG2, LINC00299, HEG1, LPP, FAM169A, LPCAT1, TAS2R46, ANKRD20A4P, GPR52, DSP, GOLGA8N, OVOS2P, DAPK1, C1orf21, ARHGEF5, GZMB, CD244, ORM1, SNORA30, KIR2DS2, USP28, GCH1, PUM3, CD247, HERC5,
CCL23, ABCC3, OXTR, ODC1, NCR1, RHOC, TAS2R31, ILF3-DT, BAK1, LOC100130428, CMKLR1, CLEC4C, CHI3L1, H1-2, SH2D2A, GSDMB, SLA2, MYO1G, BST2, ENC1, VSTM1, MX1, STAT4, SAMD9L, SLC16A14,
TAS2R14, TIGIT, OAS1, TMEM14EP, LGALS2, ADGRG5, LY6E, ABI3, RBPMS2, EREG, LOC100127886, TAS2R50, TSLIG3B, KIR3DS1, ZNG1F, CX3CR1, HBZ, PPIL2, HAVCR2, KLRD1, NCAM1, IL33R, GSTM4, TBX21, ENPP5,
PXDN, OCLN, OAS3, TMEM229B, RGS9, CPNE4, CIMAP2, OR10G4, NDFIP2, RAP1B, WDR7, UGT2B10, LOC642947, P2RY14, SNORD56B, BMS1P20, OAS2

Down-regulated or lower (208):
CD22, CES1, ZRANB1, FCAR, RAPGEF2, ZNF772, KIAA1586, TNFRSF10D, IGHG1, IL4R, EGR1, CYBRD1, HLA-DQA1, PCDHA11, CR2, C9orf153, IGHD, FOSB, FAM117B, CLIC2, IFT70B, ZNF577, SLC27A2, HP, KLF4,
PLPP6, SIGLEC14, CTNNAL1, GET1, CTLA4, CLEC12B, CD177, TMEM176A, SULT1A2, LOC727924, PAIP2B, RNF182, CNTNAP3, TBC1D9, STOX1, CMBL, RFX2, CD180, LINC00339, RNPEP, CGB3, MIR519B, LTF, ORAI2, MAK,
H1-6, MIR24-2, CFD, LOC100129831, FCRLA, RAVER2, GPR15, RPL22L1, RILPL2, PPEF1, ZNF407-AS1, SLC37A3, USP12, ZNF281, GCLC, ETS2, BMX, PPP1R15A, XCL2, PDK4, CD83, ZNF486, XAGE-4, INKA2, TMPRSS11E,
CLIC1, GZMK, FLJ42627, SIPA1L2, ZNF879, HMGN2, USP53, QPCT, LRRN1, SNORD53, HCAR3, UGT2B7, NFKBIA, FABP5P3, CD93, TCAF1, IGF2BP2, CTSH, PKD1P1, CD1E, NEBL, RBM7, CDC42EP3, PROK2, IGLJ3,
PSPH, SPRY2, PMAIP1, ZNF232, LINC00467, NAAA, SKIC2, CLEC12A, NELL2, VTRNA1-1, SPP1, SULF2, DEFA4, LOC100420587, LOC286359, PLK2, ALPL, CRISP3, LRG1, PLA2G7, PLAG1, IL1B, GLA, CCL3L3, EGR2,
SRXN1, CYP24A1, H1-0, TRIM22, RMND5A, ZNF93, GLYATL2, HAUS4, RPIA, SNORA60, NT5E, FOS, TRIM64B, SNORA36A, FAM27E3, ERMAP, TGFB2, FCGR1CP, NUDT4, BPI, PARM1, FST, TNF, CEACAM6, CCL3,
TMEM176B, B3GNT5, MIR520B, DUSP6, SLC15A3, PGM2L1, MAFIP, MRC1, SERPINB10, MICAL2, SNORD45B, IGHV3-48, LRRC4, SNORD116-21, GPA33, RNU5A-1, NMRK1, TGM3, CD200, SIGLEC5, GPAT3, IGF1R, CFAP45, IGHA1, CAV1,
RBM11, ZNF667-AS1, IGHG4, MOP-1, KBTBD7, LINC01270, HLA-DOA, LYVE1, IFT57, HLX, FOLR3, IGKV3-20, ALDH5A1, WLS, FADS2, HEBP1, CYP4Z2P, GALNT14, CD1C, IGHM, CPM, BASP1, SNORD29, DAXX, CLEC5A,
MMP9, SUMO1P1, S100P, PLA2G10, JUN, EGR3, DEFA3, ARG1

Gene list: asthma DOID-2841 human GSE27011 sample 565
Study: GSE27011
